Gene list: CPC006 SNUC5 6H-manumycin a-10.0
Species: Homo sapiens
Database: Enrichr library LINCS L1000 Chem Pert
Set type: genes differentially expressed after treatment with a drug or compound
Resource: https://clue.io/

Up-regulated or higher (152):
NPEPL1, RFPL2, PTK2B, CD8B, PHKB, SPINK2, SMYD3, C5, WWC2, COG2, ZSCAN16, SIKE1, CAPRIN1, GULP1, DICER1, BTF3P11, AGRN, ESR1, NALF2, KLHL21, GTF2E2, CYP4F11, C11orf71, EN1, PNLIPRP2,
SLC22A1, PRCP, PPP2R5D, AP1S1, APOO, PLXDC1, UBQLN2, THRA, HSP90B1, SSTR3, RPL18, ITGB3, CASP6, HHLA1, ERG, DCAF11, ZNF586, HSPH1, FBXL12, ASPA, NOS3, RAD50, ADSL, FSCN1, SOX11,
LOXL3, PODXL, CCKAR, ZZEF1, DENR, ANGPTL2, BRIX1, ATN1, WASHC3, GPR37, IGFBP1, NOTCH1, RITA1, SPPL2B, CD44, REEP5, NR2F6, EDEM3, FAIM, PKLR, NABP1, AMT, HEMK1, MYOZ2, AQP1,
SLC27A3, CCDC59, RARB, CEP85, TAF1A, COQ8B, PCMT1, LHFPL6, COQ8A, ARHGAP35, MELK, ATP5MJ, CACNA1B, ACO2, KIF18B, NPRL2, SLC30A10, ABCD3, DTNA, DCTN5, RPAP1, NREP, POLG2, IGHM, SRGN,
H4C4, BCLAF1, RPA1, EI24, CYLD, DLG3, REEP4, CDC45, IL17RC, BAP1, CLOCK, MNAT1, BSPRY, UTP14A, PPP1R14B, PLXNA1, PHGDH, HAVCR1, ODR4, GPR22, SOD2, AMZ2, P4HA2, AASS, NTRK2,
RFX1, ELAC2, AKR1B1, FUBP1, ARHGAP33, CLEC16A, SERPINB13, LAMB4, CRBN, SLC3A2, LONP2, DSG2, ATP1A1, RREB1, ADA, ANKRD10, ALPK3, ST3GAL6, GYG2, NOSIP, IQGAP1, ITGB1, COPZ1, AURKA, LYRM1,
DKK3, CAV1

Down-regulated or lower (52):
- CDC42 (cell division cycle 42)
- PPP1R17 (protein phosphatase 1 regulatory subunit 17)
- LPGAT1 (lysophosphatidylglycerol acyltransferase 1)
- CDK16 (cyclin dependent kinase 16)
- FUT9 (fucosyltransferase 9)
- FKBP4 (FKBP prolyl isomerase 4)
- CEP164 (centrosomal protein 164)
- PGRMC1 (progesterone receptor membrane component 1)
- ATP2B1 (ATPase plasma membrane Ca2+ transporting 1)
- ASB4 (ankyrin repeat and SOCS box containing 4)
- EGFR (epidermal growth factor receptor)
- ATP2B4 (ATPase plasma membrane Ca2+ transporting 4)
- RAB11B (RAB11B, member RAS oncogene family)
- CIAPIN1 (cytokine induced apoptosis inhibitor 1)
- APMAP (adipocyte plasma membrane associated protein)
- CREG1 (cellular repressor of E1A stimulated genes 1)
- ERBIN (erbb2 interacting protein)
- COPS8 (COP9 signalosome subunit 8)
- RADX (RPA1 related single stranded DNA binding protein, X-linked)
- ASPN (asporin)
- DNM2 (dynamin 2)
- ITFG1 (integrin alpha FG-GAP repeat containing 1)
- DR1 (down-regulator of transcription 1)
- JMJD6 (jumonji domain containing 6, arginine demethylase and lysine hydroxylase)
- HLA-DRA (major histocompatibility complex, class II, DR alpha)
- CEACAM1 (CEA cell adhesion molecule 1)
- SRPRB (SRP receptor subunit beta)
- SNTB2 (syntrophin beta 2)
- KRT5 (keratin 5)
- DAXX (death domain associated protein)
- YWHAE (tyrosine 3-monooxygenase/tryptophan 5-monooxygenase activation protein epsilon)
- RALBP1 (ralA binding protein 1)
- ASGR2 (asialoglycoprotein receptor 2)
- RABGAP1L (RAB GTPase activating protein 1 like)
- TMEM230 (transmembrane protein 230)
- DECR2 (2,4-dienoyl-CoA reductase 2)
- TJP1 (tight junction protein 1)
- BMP15 (bone morphogenetic protein 15)
- ENPP1 (ectonucleotide pyrophosphatase/phosphodiesterase 1)
- LIPA (lipase A, lysosomal acid type)
- COPS7B (COP9 signalosome subunit 7B)
- CNOT4 (CCR4-NOT transcription complex subunit 4)
- SEC61A2 (SEC61 translocon subunit alpha 2)
- SRPK1 (SRSF protein kinase 1)
- CDC14B (cell division cycle 14B)
- CXCR5 (C-X-C motif chemokine receptor 5)
- BRCA2 (BRCA2 DNA repair associated)
- HSPA13 (heat shock protein family A (Hsp70) member 13)
- STAT5B (signal transducer and activator of transcription 5B)
- AP1M2 (adaptor related protein complex 1 subunit mu 2)
- HUWE1 (HECT, UBA and WWE domain containing E3 ubiquitin protein ligase 1)
- ACAD8 (acyl-CoA dehydrogenase family member 8)
